Gene list: PSAP
Species: Homo sapiens
Database: Harmonizome dataset CM4AI KOLF21J CRISPRi Gene Perturbation Atlas
Description: prosaposin. This gene encodes a highly conserved glycoprotein which is a precursor for 4 cleavage products: saposins A, B, C, and D. Each domain of the precursor protein is approximately 80 amino acid residues long with nearly identical placement of cysteine residues and glycosylation sites. Saposins A-D localize primarily to the lysosomal compartment where they facilitate the catabolism of glycosphingolipids with short oligosaccharide groups. The precursor protein exists both as a secretory protein and as an integral membrane protein and has neurotrophic activities. Mutations in this gene have been associated with Gaucher disease, Tay-Sachs disease, and metachromatic leukodystrophy. Alternative splicing results in multiple transcript variants encoding different isoforms. [provided by RefSeq, Jul 2008] (NCBI Entrez Gene Database, 5660)
Set type: gene perturbation
Association: gene-gene perturbation associations by differential expression of gene A following perturbation of gene B
Measurement: gene expression by RNA-seq

Increased expression (275):
SPDYE6, TNNI2, PKP1, IQCJ, SH2D7, KCNJ9, PAX6, CEP295NL, GRIA2, MYOM2, SLC23A3, MARCKSL1, TNFAIP6, ZNF662, PDIA2, FAM153A, SRL, MTRF1L, TMPRSS11D, LURAP1L, RBM15, PDE6C, ASB15, IZUMO3, SERPINA12,
TNFRSF6B, C1orf116, BAAT, F7, LDHC, CSNK2A2, MPP4, THEMIS, PRR29, KCNU1, NMUR1, SLC10A6, CLCF1, EMCN, MARVELD1, CYP4B1, RPEL1, SP6, TDRD6, GMFG, RGPD1, KCNE4, TTLL2, S100A5, COL15A1,
NPIPA7, SPINK14, OXT, CAPS, KLLN, EBI3, GRXCR1, CSNK2A2IP, ST6GALNAC1, GPX6, TPT1, MGAM, CXCL13, FMO3, SLC2A2, RSPH4A, PAPOLB, TMEM190, GC, TSPAN8, AVPR1B, YPEL2, CIMIP2A, H3-7, LY6L,
CFAP299, SEPTIN12, TENT5D, TMEM270, H2BW1, ALKAL1, VEGFD, STYXL2, GOLGA6L7, KL, SLC22A1, CYP3A7, NR1I3, GOLGA6L4, LYSMD2, OR8D4, AXDND1, HPR, PCDHB10, RHOXF2, WSCD2, PRB4, MTNR1B, ICE2, ZNF575,
DYNAP, HNF1A, LTB, TMEM119, NPIPB8, GDF6, STARD6, S100B, MC1R, HSPB6, MYH13, GZMA, RS1, DDX4, ALPK1, CH25H, IGFBP7, CNTF, CT55, DNAH12, OPRK1, SERPINB11, PIH1D2, CXCR2, CTAGE9,
TMEM65, GLYATL3, PWWP2B, PLGLB2, MAEL, STMND1, SLC24A5, KIF4B, IL12A, CMTM5, GBA3, KRTAP21-2, RPA4, SLC36A2, NPPA, NIPAL4, SH2D4B, TMEM31, MYLK2, MOBP, RBBP8NL, LY6G6D, NKX6-3, GFY, HLA-G,
SERPINB3, IL21, MEPE, GHITM, VWF, YWHAH, CLEC4G, CBX4, ENTPD2, TTC9B, LMOD3, PPP1R14D, EPGN, KLK5, SPATA9, PRR35, SLCO2B1, CRYBA4, CCDC78, DCAF8L2, APOA1, ICAM5, DKK2, CCNB3, LRRC74A,
ITPKA, METTL24, LANCL3, CEACAM20, PIK3R6, SLC51B, FOXP3, ANGPTL6, DUOXA1, ABCD2, GPD1, ZNF534, ANXA9, RASGRF1, MEIG1, TMEM88, CYP4Z1, PXT1, TEX35, SLX1A, POLR1E, OR51A4, LRRC39, MSLN, FCAR,
IRX4, ZPLD1, CNOT4, LYRM1, SLC12A4, CDC26, SRSF7, PHPT1, CAPN3, CHLSN, RTN4R, ERN1, PRPF8, RPLP0, TMEM208, NOB1, GLIS1, SLC26A7, CFAP53, RAN, SLC6A1, CCT6A, VIT, NME2, MATR3,
GLYR1, SMAD1, BMP8B, SLC39A11, PPP4R4, DIPK2A, GPR153, DNAJC25, RPSA, GPSM2, PUF60, CARS2, CCDC40, OS9, SET, LAMP1, CMBL, KLC3, GMPPB, NPR1, TFB2M, TICAM2, ZNF862, RASA2, MLH3,
ZNF287, CAPRIN1, EIF4A1, AIFM1, HDAC8, SUMO2, EIF2B4, MFAP2, ZXDC, NRP2, GTF2A1, GTPBP10, MIER2, STYXL1, FANCG, COPS8, SPATA1, NPAS3, FBXW10B, RUNX1, TPRKB, SWI5, IGFBP4, DNAJA2, PRICKLE1

Decreased expression (108):
- SYPL2 (synaptophysin like 2)
- ICMT (isoprenylcysteine carboxyl methyltransferase)
- PHIP (PHIP subunit of CUL4-Ring ligase complex)
- SLC26A3 (solute carrier family 26 member 3)
- ZNF430 (zinc finger protein 430)
- PLEKHA5 (pleckstrin homology domain containing A5)
- SH3GL2 (SH3 domain containing GRB2 like 2, endophilin A1)
- STAT1 (signal transducer and activator of transcription 1)
- PSAP (prosaposin)
- BTBD6 (BTB domain containing 6)
- PLPPR4 (phospholipid phosphatase related 4)
- TBC1D8B (TBC1 domain family member 8B)
- WDR5B (WD repeat domain 5B)
- CEP128 (centrosomal protein 128)
- PLPPR2 (phospholipid phosphatase related 2)
- VSTM5 (V-set and transmembrane domain containing 5)
- ODAD4 (outer dynein arm docking complex subunit 4)
- CCDC196 (coiled-coil domain containing 196)
- DAB1 (DAB adaptor protein 1)
- HAS1 (hyaluronan synthase 1)
- SLC39A5 (solute carrier family 39 member 5)
- KCNIP2 (potassium voltage-gated channel interacting protein 2)
- KCNK17 (potassium two pore domain channel subfamily K member 17)
- WDR64 (WD repeat domain 64)
- RLN1 (relaxin 1)
- ZNF441 (zinc finger protein 441)
- CNGA4 (cyclic nucleotide gated channel subunit alpha 4)
- GNRH1 (gonadotropin releasing hormone 1)
- MYO16 (myosin XVI)
- DENND6B (DENN domain containing 6B)
- RHNO1 (RAD9-HUS1-RAD1 interacting nuclear orphan 1)
- IKZF3 (IKAROS family zinc finger 3)
- INTS6 (integrator complex subunit 6)
- TP53INP2 (tumor protein p53 inducible nuclear protein 2)
- CD70 (CD70 molecule)
- CSPG4 (chondroitin sulfate proteoglycan 4)
- ZMYND15 (zinc finger MYND-type containing 15)
- LAMB3 (laminin subunit beta 3)
- INSL3 (insulin like 3)
- GTF2A1L (general transcription factor IIA subunit 1 like)
- ABCB4 (ATP binding cassette subfamily B member 4)
- PNMA8B (PNMA family member 8B)
- RIPK4 (receptor interacting serine/threonine kinase 4)
- LPO (lactoperoxidase)
- PDF (peptide deformylase, mitochondrial)
- P2RX7 (purinergic receptor P2X 7)
- GPER1 (G protein-coupled estrogen receptor 1)
- INSC (INSC spindle orientation adaptor protein)
- CXADR (CXADR cell adhesion molecule)
- TMEM164 (transmembrane protein 164)
- NT5DC3 (5'-nucleotidase domain containing 3)
- METTL2A (methyltransferase 2A, tRNA N3-cytidine)
- RNF111 (ring finger protein 111)
- LRP2 (LDL receptor related protein 2)
- EFNA1 (ephrin A1)
- PRKCD (protein kinase C delta)
- KIF25 (kinesin family member 25)
- PCYOX1L (prenylcysteine oxidase 1 like)
- XIAP (X-linked inhibitor of apoptosis)
- USP40 (ubiquitin specific peptidase 40)
- LIN7B (lin-7 cell polarity scaffold B)
- CALB2 (calbindin 2)
- PON2 (paraoxonase 2)
- NUTM2E (NUT family member 2E)
- REV3L (REV3 like, DNA directed polymerase zeta catalytic subunit)
- MBTD1 (mbt domain containing 1)
- GNA14 (G protein subunit alpha 14)
- ASAP3 (ArfGAP with SH3 domain, ankyrin repeat and PH domain 3)
- SYAP1 (synapse associated protein 1)
- ELL2 (elongation factor for RNA polymerase II 2)
- SKP2 (S-phase kinase associated protein 2)
- WASHC2C (WASH complex subunit 2C)
- COMT (catechol-O-methyltransferase)
- TDRD7 (tudor domain containing 7)
- CDX4 (caudal type homeobox 4)
- CHRNA5 (cholinergic receptor nicotinic alpha 5 subunit)
- ZBTB14 (zinc finger and BTB domain containing 14)
- PDRG1 (p53 and DNA damage regulated 1)
- DAB2IP (DAB2 interacting protein)
- UBA5 (ubiquitin like modifier activating enzyme 5)
- NOXRED1 (NADP dependent oxidoreductase domain containing 1)
- L3MBTL1 (L3MBTL histone methyl-lysine binding protein 1)
- GNA13 (G protein subunit alpha 13)
- TSBP1 (testis expressed basic protein 1)
- GTF2IRD2 (GTF2I repeat domain containing 2)
- GNA12 (G protein subunit alpha 12)
- SMC4 (structural maintenance of chromosomes 4)
- CBARP (CACN subunit beta associated regulatory protein)
- CALM1 (calmodulin 1)
- ALKAL2 (ALK and LTK ligand 2)
- APEX2 (apurinic/apyrimidinic endodeoxyribonuclease 2)
- PDE4C (phosphodiesterase 4C)
- GAA (alpha glucosidase)
- SLITRK3 (SLIT and NTRK like family member 3)
- DHX15 (DEAH-box helicase 15)
- UTRN (utrophin)
- ASTN1 (astrotactin 1)
- NFAT5 (nuclear factor of activated T cells 5)
- ITGA2 (integrin subunit alpha 2)
- MBD6 (methyl-CpG binding domain protein 6)
- ABCB6 (ATP binding cassette subfamily B member 6 (LAN blood group))
- IFT27 (intraflagellar transport 27)
- SMC1A (structural maintenance of chromosomes 1A)
- ELOVL6 (ELOVL fatty acid elongase 6)
- IMP4 (IMP U3 small nucleolar ribonucleoprotein 4)
- NFE2L3 (NFE2 like bZIP transcription factor 3)
- GXYLT1 (glucoside xylosyltransferase 1)
- PHF2 (PHD finger protein 2)
